# Atra Ato Apl Vivo GSE94017 1

Organism: Mus musculus
Source: Enrichr library RNAseq Automatic GEO Signatures Mouse
Set type: genes differentially expressed between conditions of a GEO RNA-seq study

Up-regulated or higher (250):
2310061I04Rik, Abcg4, Abhd8, Acot1, Adgre1, Adm2, Adora2b, Agpat1, Ahsa1, Alg3, Alkbh2, Mak, Angptl2, Ankrd54, Ankrd63, Armc6, Ass1, Atf4, Atf5, Atf6b, Banp, Bax, BC024139, Bcat1, Bop1,
Bspry, Bysl, Ca4, Cables1, Cars1, Ccl3, Ccnb1ip1, Cd81, Cdc37, Cdk18, Cdkn1a, Cebpd, Chac1, Chid1, Chst4, Chtf8, Ciao2b, Cish, Clec4e, Col11a2, Comtd1, Coq4, Creld2, Crip2, Csf1,
Ctf1, Cxcl10, Dagla, Dctd, Dctpp1, Ddit3, Dgat2, Dmkn, Dnajb1, Dnmt3l, Dusp5, Dxo, Dynll1, Eef1g, Ehd1, Lbp, Eif2d, Epop, F10, Fam162a, Fam20c, Fbxl19, Ffar2, Fkbp4, Fkbp6,
Fos, Fosb, G0s2, Gadd45b, Gas2l1, Rgs16, Gdf15, Gfi1, Gfod2, Gm10053, Cycs, Gm10382, Gm38999, GM42419, Gna15, Gpt2, Greb1, Grina, Gtsf1l, H1f2, H2ac13, H2ac19, H2bc4, H2bc8, H3c15, H3c4,
H4c18, H4c9, Hax1, Hcar2, Hdc, Hemk1, Herpud1, Hsf1, Hsp90aa1, Hspa1a, Hspa1b, Hspb1, Hspd1, Hspe1, Hsph1, Htra2, Hyou1, Ier3, Ifrd2, Il3, Impdh2, Irf2bp1, Isyna1, Itga10, Itgb4,
Josd2, Jun, Junb, Jund, Klf2, Lmna, Lrg1, Lrrc75a, Lzts3, Mapkapk2, Marchf9, Lpcat4, Mcfd2, Men1, Mettl16, Mgl2, Mlx, Mogat2, Mogs, Mrpl34, Mrpl38, Mtfp1, Mthfd2, Mybpc3, Neu1,
Nfkb2, Nfkbid, Niban3, Nkg7, Nop2, Nphp4, Nrbp2, Nrtn, Nudc, Olfml2a, Orai1, P4ha1, Pcdh7, Pcyox1l, Pdf, Pdrg1, Penk, Pex6, Phlda1, Pla2g15, Plin3, Plk3, Plod3, Ppa1, Ppp1r15a,
Ppp2r5b, Ppp5c, Prdx6, Psd, Pgf, Ptgs2, Pwwp2b, Pycr2, Rad9a, Rap1gap, Rbm14, Rbm38, Rell2, Rem1, Rfx2, Ripk3, Zfp36, Rnf151, Rpl27, Rpp25, Rps19bp1, Rtn4r, Ruvbl1, Ruvbl2, Samd1,
Sars1, Sco2, Scrn2, Sdf2l1, Sh2b2, Slc16a3, Slc29a1, Slc2a1, Slc39a2, Slc6a12, Slc6a13, Snai3, Socs3, Spef1, Spint2, Spire2, Spns1, Spout1, Srm, Steap1, Stip1, Syvn1, Tac4, Tagln2, Tcim,
Tex264, Tgm3, Thbd, Thop1, Timcc, Tinagl1, Tm6sf2, Tmem108, Tmem215, Tmem53, Tnfrsf23, Tppp3, Traf4, Trem1, Trmt2a, Tsen54, Tst, Tubg1, Tufm, Unc119, Unc13a, Vamp5, Yars1, Zfand2a

Down-regulated or lower (250):
Gng2, Gimap7, Oas3, Kbtbd11, Sparc, S1pr1, Bgn, H2-Aa, Hmgn1, Cdh5, C1qa, Speg, Col5a2, Ltbp2, Myo1e, Irf7, Entpd1, H2-Ab1, Mafb, Ripor3, Fads2, Cd48, Mcoln2, Trim29, Cmpk2,
Myof, Igf2r, Podxl, Ppp3cc, Igfbp5, Jade2, P2rx7, Slco2b1, Fabp4, Maml2, Agpat3, Lgmn, Trbc1, Zap70, Rtp4, Cd302, Cd74, C1qc, Txndc5, Plvap, Gimap3, Anpep, Lpl, Ece1, Large1,
Fbn1, Slc36a2, Ppfibp2, Sema3g, Cfh, Pkp4, Tbc1d9, Col12a1, Gzma, Ms4a6d, Adap2, Ablim1, Cyp1b1, Rnf144a, Frmd4b, Trp53i11, Plxnb2, Slc9a9, Calu, P2ry14, Cttnbp2nl, Tmem109, Loxl1, Mfge8, Ptgfrn,
Ifi203, C3ar1, Scd1, Sparcl1, Oas2, Chd3, Cadm1, AI607873, Ccl5, Apba1, Oasl2, Gpr34, Gask1b, Pira1, Adgrf5, Prss34, Cd200, Ifi209, Eln, Kcnq3, Ugt1a2, Ckb, Src, Myo10, Il7r,
Lox, Sh2d2a, Tlr7, Atrnl1, Aldh1l1, Scrg1, Cd83, Ak3, Itgax, Mdfic, Zfp36l1, Ctss, Maf, Cd4, Ctsw, Clec4a1, Arhgef37, Cd3g, St6gal1, Cpa3, Retreg1, Nid2, C1qb, Tubb1, Klrb1c,
Igkv6-17, Hacd4, Fmnl2, Ifi202b, Crebrf, Atp6v0d2, Cd6, Afdn, Rarres2, Trp53inp1, Ace, Tmem176b, Fbxo32, Sash1, Aebp1, Adamts14, Ctsk, Col6a1, Rgl1, Mras, Ikzf3, Slc8a1, Itgb3, Id2, Camk1d,
Ggt5, Gpnmb, Il2rb, Fbln5, Fstl1, Alcam, Ms4a6b, Lifr, Nrgn, Pla2g7, Col1a2, Adgrg5, Ly9, Sorbs3, Mgp, Padi2, Iglc2, Camk2n1, Irf8, Cd22, Cxcl12, Jaml, Hspg2, Il6st, Evl,
Ssh2, Sdc1, Shtn1, Mmp14, Igha, Tmsb10, Ugt1a5, Grk3, Cxcl14, Mcam, Gimap4, Igfbp7, Cd244a, Tlr9, Lyz1, Mast4, Cds1, Itga2b, Pf4, Cd36, Marcks, Serping1, Col6a2, Igkv1-110, Epx,
Sdc3, Tmcc3, Slfn5, Plpp3, Ms4a6c, Col3a1, Cntrl, Bmp1, Col18a1, Rasa4, Npy, Bmf, Col1a1, Apoe, St3gal5, Ncr1, Itga8, Mmp13, Prg2, Eomes, Basp1, Axl, Ephb4, Tmem150b, Plbd1,
Notch3, Sestd1, Ppfia4, Ly86, Tlr8, Gzmb, Tlr13, Abca9, Eng, Dmp1, Thy1, Mmp12, Cd7, Zcchc24, Plxna1, Tns1, Col4a1, Mcpt8, Cd180, Plk2, Trbc2, Siglec1, Blnk, Jchain, Klrd1

Study: GSE94017
